CPC016 SKB 24H-geldanamycin-10.0
Homo sapiens, Enrichr library LINCS L1000 Chem Pert

Set type: genes differentially expressed after treatment with a drug or compound
Resource: https://clue.io/

Up-regulated or higher (33):
AAK1 AMPD2 ATP2A3 CBLB CCNF CNOT3 COCH COMMD4 CPA2 CRISP3 CRK DDX23 DICER1 DNTTIP2 EIF4B EML3 FGA GATA2 GINS2 GOLGA2 HSPH1 HUNK IGHM ITIH4 MELK
RPL39L SEC61A2 SFN SNTB2 STAMBP TCFL5 UBE3B XPO6

Down-regulated or lower (56):
- ABCC5 (ATP binding cassette subfamily C member 5)
- ACTG1 (actin gamma 1)
- ACTN2 (actinin alpha 2)
- ADK (adenosine kinase)
- ALG12 (ALG12 alpha-1,6-mannosyltransferase)
- ANKRA2 (ankyrin repeat family A member 2)
- AQP7 (aquaporin 7)
- ASAP3 (ArfGAP with SH3 domain, ankyrin repeat and PH domain 3)
- ASB4 (ankyrin repeat and SOCS box containing 4)
- ASGR1 (asialoglycoprotein receptor 1)
- ASRGL1 (asparaginase and isoaspartyl peptidase 1)
- ATN1 (atrophin 1)
- BRD3OS (BRD3 opposite strand)
- CACNB2 (calcium voltage-gated channel auxiliary subunit beta 2)
- CCR9 (C-C motif chemokine receptor 9)
- CDC40 (cell division cycle 40)
- CDC42EP4 (CDC42 effector protein 4)
- CHP2 (calcineurin like EF-hand protein 2)
- COL4A3 (collagen type IV alpha 3 chain)
- CTTN (cortactin)
- DDX28 (DEAD-box helicase 28)
- DHDDS (dehydrodolichyl diphosphate synthase subunit)
- E2F1 (E2F transcription factor 1)
- EIF4A1 (eukaryotic translation initiation factor 4A1)
- EPOR (erythropoietin receptor)
- ERG (ETS transcription factor ERG)
- ETAA1 (ETAA1 activator of ATR kinase)
- GFPT1 (glutamine--fructose-6-phosphate transaminase 1)
- GLP2R (glucagon like peptide 2 receptor)
- H2BC8 (H2B clustered histone 8)
- HIP1R (huntingtin interacting protein 1 related)
- INO80B (INO80 complex subunit B)
- JPT2 (Jupiter microtubule associated homolog 2)
- KAZN (kazrin, periplakin interacting protein)
- MAPKBP1 (mitogen-activated protein kinase binding protein 1)
- MRPS2 (mitochondrial ribosomal protein S2)
- MTCL1 (microtubule crosslinking factor 1)
- NOSIP (nitric oxide synthase interacting protein)
- NPHS1 (NPHS1 adhesion molecule, nephrin)
- NPHS2 (NPHS2 stomatin family member, podocin)
- OR10J1 (olfactory receptor family 10 subfamily J member 1)
- PCLAF (PCNA clamp associated factor)
- PRKAG2 (protein kinase AMP-activated non-catalytic subunit gamma 2)
- PTBP2 (polypyrimidine tract binding protein 2)
- RAB3GAP1 (RAB3 GTPase activating protein catalytic subunit 1)
- RBM15B (RNA binding motif protein 15B)
- RBM6 (RNA binding motif protein 6)
- SGF29 (SAGA complex associated factor 29)
- SLC14A2 (solute carrier family 14 member 2)
- SLC5A6 (solute carrier family 5 member 6)
- SUB1 (SUB1 regulator of transcription)
- TESK1 (testis associated actin remodelling kinase 1)
- TGFB2 (transforming growth factor beta 2)
- TRIM13 (tripartite motif containing 13)
- TUBB6 (tubulin beta 6 class V)
- WASHC3 (WASH complex subunit 3)
